# CRCGN017_MCF10A.TP53.M_24H:A05

Organism: Homo sapiens
Source: Harmonizome dataset Carcinogenome Chemical Perturbation Carcinogenicity Signatures
Set type: small molecule perturbation
Association: gene-small molecule perturbation associations by differential expression of gene following small molecule perturbation
Measurement: gene expression by L1000 assay

DMSO perturbation at 24 h in MCF10A.TP53.M (Carcinogenome)

Increased expression (3):
- AGR2 (anterior gradient 2, protein disulphide isomerase family member)
- VMP1 (vacuole membrane protein 1)
- ZNF589 (zinc finger protein 589)

Decreased expression (5):
- GTPBP8 (GTP binding protein 8)
- BAG3 (BAG cochaperone 3)
- SNCA (synuclein alpha)
- PSIP1 (PC4 and SRSF1 interacting protein 1)
- COG7 (component of oligomeric golgi complex 7)
